Organism: Homo sapiens
Source: Harmonizome dataset NIBR DRUG-seq U2OS MoA Box Gene Expression Profiles
Set type: drug perturbation
Association: gene-drug perturbation associations by differential expression of gene following drug perturbation
Measurement: gene expression by RNA-seq

Increased expression (4):
- APRT (adenine phosphoribosyltransferase)
- LSM7 (LSM7 homolog, U6 small nuclear RNA and mRNA degradation associated)
- COX7C (cytochrome c oxidase subunit 7C)
- DNAJC8 (DnaJ heat shock protein family (Hsp40) member C8)

Gene list: AC-93-QD45_1uM
Dose=1uM, targeting CGAS (Novartis)
